# Entrectinib_NCI-H1573

Organism: Homo sapiens
Source: Harmonizome dataset Tahoe Therapeutics Tahoe 100M Perturbation Atlas
Set type: drug perturbation
Association: gene-drug perturbation associations by differential expression of gene following drug perturbation
Measurement: gene expression by RNA-seq

Entrectinib perturbation in NCI-H1573 cell line (Tahoe Therapeutics)

Increased expression (100):
EGFR, FTH1, CYP24A1, GAPDH, IGFBP5, PHLDA1, GPRC5A, NDRG1, CPE, CAV2, EGR1, CEACAM5, RPS3, CEACAM6, SRRM2, PABPC1, LMO7, DSPP, LDHA, GCLC, PCBP2, S100A10, MKI67, CAV1, TMSB10,
ERO1A, RAPGEF2, FTL, ANXA1, HMGA1, MCL1, POTEF, SLCO4A1, RPL7, RAB27B, CST3, SCEL, S100P, ATP1B1, MSN, TBC1D8, KRT7, WASF2, SPIRE1, TPT1, SLC38A1, LAMC2, PTEN, BNIP3L, LRP1B,
GOLGB1, IRS2, ADGRF1, MKNK2, SLC38A2, CALM1, CSDE1, ARHGAP32, MGAT4C, LIMCH1, MAML3, AKAP13, TMEM45B, TMTC2, RPS14, AKAP9, RPL8, PACS1, PFN1, RPL21, RACK1, ELF3, SLK, PKM, TPM3,
KMT2D, STC1, ACSL3, ZBTB20, TAPBP, JUP, S100A6, NFKBIA, FLNB, KRT19, ATP1A4, PERP, DNER, RPL3, VEGFA, FNDC3B, SFTPA2, KMT2A, BCL9L, MT2A, MAP3K5, RIN2, ATOSA, MYOF, CES1

Decreased expression (100):
- NAMPT (nicotinamide phosphoribosyltransferase)
- OSMR (oncostatin M receptor)
- SPAG9 (sperm associated antigen 9)
- GRAMD1B (GRAM domain containing 1B)
- HSPA5 (heat shock protein family A (Hsp70) member 5)
- STAT1 (signal transducer and activator of transcription 1)
- HSP90B1 (heat shock protein 90 beta family member 1)
- AGO2 (argonaute RISC catalytic component 2)
- NABP1 (nucleic acid binding protein 1)
- RUNX1 (RUNX family transcription factor 1)
- SLTM (SAFB like transcription modulator)
- ELL2 (elongation factor for RNA polymerase II 2)
- HNRNPU (heterogeneous nuclear ribonucleoprotein U)
- SP100 (SP100 nuclear body protein)
- ITGB1 (integrin subunit beta 1)
- WDR45B (WD repeat domain 45B)
- RAP1B (RAP1B, member of RAS oncogene family)
- SEMA4B (semaphorin 4B)
- FHIP1A (FHF complex subunit HOOK interacting protein 1A)
- ANKRD10 (ankyrin repeat domain 10)
- GSK3B (glycogen synthase kinase 3 beta)
- BMAL2 (basic helix-loop-helix ARNT like 2)
- KDM3A (lysine demethylase 3A)
- TBC1D22A (TBC1 domain family member 22A)
- VOPP1 (VOPP1 WW domain binding protein)
- CANX (calnexin)
- PGK1 (phosphoglycerate kinase 1)
- LOC112694756 (uncharaterized LOC112694756)
- OGA (O-GlcNAcase)
- RNF213 (ring finger protein 213)
- ZC3H11A (zinc finger CCCH-type containing 11A)
- PPP6R3 (protein phosphatase 6 regulatory subunit 3)
- ZFAND6 (zinc finger AN1-type containing 6)
- DDX17 (DEAD-box helicase 17)
- LAMA4 (laminin subunit alpha 4)
- BLZF1 (basic leucine zipper nuclear factor 1)
- DTNA (dystrobrevin alpha)
- NFKB1 (nuclear factor kappa B subunit 1)
- HELZ (helicase with zinc finger)
- PPFIA1 (PPFI scaffold protein A1)
- RIGI (RNA sensor RIG-I)
- PJA2 (praja ring finger ubiquitin ligase 2)
- SOD2 (superoxide dismutase 2)
- UBE2D3 (ubiquitin conjugating enzyme E2 D3)
- PTGS2 (prostaglandin-endoperoxide synthase 2)
- SAMD4A (sterile alpha motif domain containing 4A)
- BZW1 (basic leucine zipper and W2 domains 1)
- RBPJ (recombination signal binding protein for immunoglobulin kappa J region)
- BRWD3 (bromodomain and WD repeat domain containing 3)
- RAB1A (RAB1A, member RAS oncogene family)
- UVRAG (UV radiation resistance associated)
- SLC7A11 (solute carrier family 7 member 11)
- PHLDB2 (pleckstrin homology like domain family B member 2)
- MORF4L2 (mortality factor 4 like 2)
- SEC61G (SEC61 translocon subunit gamma)
- TSC22D2 (TSC22 domain family member 2)
- SEPTIN10 (septin 10)
- PITPNC1 (phosphatidylinositol transfer protein cytoplasmic 1)
- WSB1 (WD repeat and SOCS box containing 1)
- RLF (RLF zinc finger)
- KANSL1 (KAT8 regulatory NSL complex subunit 1)
- KCMF1 (potassium channel modulatory factor 1)
- TRAPPC9 (trafficking protein particle complex subunit 9)
- JMJD1C (jumonji domain containing 1C)
- DYRK1A (dual specificity tyrosine phosphorylation regulated kinase 1A)
- ROBO1 (roundabout guidance receptor 1)
- LRCH3 (leucine rich repeats and calponin homology domain containing 3)
- TOP1 (DNA topoisomerase I)
- GM2A (ganglioside GM2 activator)
- AHNAK (AHNAK nucleoprotein)
- DSCAM (DS cell adhesion molecule)
- YEATS2 (YEATS domain containing 2)
- DDX5 (DEAD-box helicase 5)
- RNMT (RNA guanine-7 methyltransferase)
- NGLY1 (N-glycanase 1)
- IER3 (immediate early response 3)
- SEC31A (SEC31 homolog A, COPII component)
- PARP14 (poly(ADP-ribose) polymerase family member 14)
- CAPZA2 (capping actin protein of muscle Z-line subunit alpha 2)
- FBXO11 (F-box protein 11)
- SENP5 (SUMO specific peptidase 5)
- USP34 (ubiquitin specific peptidase 34)
- SMAD3 (SMAD family member 3)
- CSNK1A1 (casein kinase 1 alpha 1)
- RNF24 (ring finger protein 24)
- ABTB2 (ankyrin repeat and BTB domain containing 2)
- ARFGEF2 (ARF guanine nucleotide exchange factor 2)
- RAB10 (RAB10, member RAS oncogene family)
- TPTEP2-CSNK1E (TPTEP2-CSNK1E readthrough)
- EXT1 (exostosin glycosyltransferase 1)
- RPS6KA3 (ribosomal protein S6 kinase A3)
- ABLIM1 (actin binding LIM protein 1)
- ARID2 (AT-rich interaction domain 2)
- EFNA5 (ephrin A5)
- SMURF1 (SMAD specific E3 ubiquitin protein ligase 1)
- NPC1 (NPC intracellular cholesterol transporter 1)
- NFE2L2 (NFE2 like bZIP transcription factor 2)
- GPATCH2L (G-patch domain containing 2 like)
- ANKRD37 (ankyrin repeat domain 37)
- PDE8A (phosphodiesterase 8A)
